Silenced gene: KAT6B
Species: Homo sapiens
Database: CM4AI KOLF21J CRISPRi Gene Perturbation Atlas, Harmonizome

Up-regulated genes (259):
SPRR2E, RAP2A, DDX21, CD160, CD28, MYOM3, SEC24D, SPX, C1orf185, C11orf68, ATF6B, OSGIN1, DIO3, SPINT3, ATG9B, KCNA3, IMMT, COMMD6, CSF3R, RS1, CYP3A4, PHOX2A, RPS14, ANP32D, SLC22A11,
NPY2R, YTHDF2, MED18, GFI1, GDPD3, LYRM2, PCDHB7, OOEP, ANKRD63, AXIN2, SLC22A4, TMEM141, TMEM278, PTGER2, NTNG2, ACTL10, RAB44, TZMP1, DLX3, POTEI, TMIGD3, TAPBPL, CNTN2, UBQLNL, SH3TC2,
PTK7, RPL3L, MISP, CLRN2, TTC9B, RPL41, FPR3, ASTE1, MUSK, DNAJB12, MSX2, NUDCD3, DHX37, ELAVL3, ANP32B, ERN2, FBXL6, CLCNKA, PITX1, RPS26, HLA-F, ISM2, NINJ1, PTPN7, XKR3,
RHOBTB1, PLEKHA4, SLC2A5, TBX5, SPATS1, LIG3, LYLDT1, C8G, FSHR, ASIC2, PFKFB1, CSDE1, CD226, HTRA4, SMTNL1, ZAP70, SPMIP10, AQP10, CDCP2, RNF39, SPINK9, WFDC8, TTI1, LYZL4, NWD1,
FAM20C, TMEM272, BEND2, AREL1, MGAM2, CYP2C8, SH2D6, GOLGA7B, HTR4, PCDH8, SCPPPQ1, APOBEC3H, FGR, PROZ, TSPAN1, SCN3A, IRX4, RPL6, XCR1, NPFFR1, CPLX3, SLCO1C1, ANKFN1, CALHM4, NUDT16,
BCO1, OR1C1, C1D, COX7B2, KHDC1L, GALP, SOWAHB, FAM117A, S100A1, TCP11X1, FAM90A26, YIPF7, AKR1D1, RASSF3, LAPTM5, MRPL51, SLC6A17, SERPINB5, LYPD5, P2RX2, CALY, ADO, NPIPA8, USP17L4, OR2AG2,
MAGEB16, CLPP, PALMD, PCDHB13, SLC38A3, S100PBP, CYP4B1, CABCOCO1, ENY2, MOV10L1, CD22, TMEM132D, RASD2, BRINP3, TUBD1, CCNQ, TIGD3, LRRC31, SPPL2A, GPR83, ZBP1, CCL5, ACTB, IGSF10, UROC1,
RTP1, DRD2, C20orf204, LRRC4C, DNAH2, NECTIN2, CA6, OTULINL, TAF7L, HRH1, NOTUM, PCDHA6, SPATA31A1, UGDH, RPA4, FTH1, LANCL2, GLUD2, PTGDR2, ANGPTL7, APBB1IP, RASA4, KCND3, PTP4A2, GABRA4,
ORM2, HSD17B13, EVPLL, KCNA2, ERLIN1, PTH2, ERICH6, IL17C, DUS1L, AGXT2, NXPH4, TRMT61B, CRYGB, ACP4, ACTC1, AQP7, C10orf67, IER5L, TUBA3D, C1orf232, CNTFR, ETNPPL, H2AP, TM4SF4, BTNL2,
DAND5, UHRF2, PGLYRP1, SLC6A2, TEX29, CLEC14A, ADH6, HEPHL1, PPP1R14C, TRIM10, AMH, GPR55, SPAG8, MYH13, BTNL3, TDRD10, SLC11A1, GAD2, LHX5, SEMA3A, DUSP29, GLOD5, UBR4, CTXND1, TOPAZ1,
NAPB, DERPC, GJB5, TRIM77, MYH1, LVRN, RPL22, POLR2M, CNTN6
